CPC006 HEPG2 6H-bi 2536-10.0
Homo sapiens, Enrichr library LINCS L1000 Chem Pert

Set type: genes differentially expressed after treatment with a drug or compound
Resource: https://clue.io/

Up-regulated or higher (70):
ANKRA2, AOX1, APBA1, APOOL, ARIH1, ARSD, BAP1, BCL7C, BMP10, BRD3OS, C11orf71, C1orf35, CCDC30, CCDC59, CCKBR, CCND2, CLDN15, CLPX, COL18A1, CPN2, CYP51A1, DDX31, DMWD, DTX2, DYNLL1,
EI24, EPOR, ETV2, GOLGA1, HSPA13, HTR5A, IFT122, ISOC1, IVD, JMJD1C, KBTBD11, KCNK7, KDM6A, KLHL26, L1CAM, LOC100508797, LOXL2, LSM14A, NPR1, NUP214, ODR4, OGFRL1, OR1D2, OXSR1, P4HA2,
PAGR1, PGGT1B, PLPBP, PNP, PPIA, PRCP, PTMA, RAB3GAP2, RFC2, SLC14A2, SLC19A4P, TAF1A, TAX1BP1, TBX2, UBAP2L, WASHC3, ZNF783, ZNF79, ZNHIT2, ZNHIT6

Down-regulated or lower (48):
PLA2G4A, DRD1, CRB1, TGFB1, ADM, AURKA, ETF1, EHMT1, AP2S1, CAMK2B, CNDP2, BCAT2, FBXL5, FAM149B1, CDK5RAP3, ARHGEF7, IFT81, ATP6V1D, ANKRD12, EP300, CHL1, FPGT, CLN3, ADAMTS8, GNG5,
ARHGAP25, RAB21, CCL5, AKTIP, GABRA4, GM2A, DPYSL4, ZMIZ1, TIMM9, CD81, FAM222B, APEH, DDR2, EPS8L2, CRYZ, ABCA5, AKR1C1, BMAL1, ARHGAP1, HNRNPH2, CASKIN2, GFAP, EIF1
